Gene list: BIX-01294
Species: Homo sapiens
Database: Enrichr library LINCS L1000 Chem Pert Consensus Sigs
Set type: genes differentially expressed after treatment with a drug or compound
Resource: https://maayanlab.cloud/sigcom-lincs/#/Download

Up-regulated or higher (247):
TJP2, LAMTOR3, GEM, TREM1, PLAUR, ARHGAP12, ITPR1, PNPLA3, FOXO3, CORO1C, HMOX1, MAFF, PPIF, PHLDA1, CXCL2, PPBP, S100A9, IFI16, TYRP1, QPRT, FADD, ZZZ3, SPRY1, HSD17B7, CYP51A1,
ERG28, PEA15, CCR1, PLOD2, NRN1, SLC2A6, PTGS2, SLC43A3, ACAT2, SREBF1, IRS2, ACP6, SERINC5, FABP7, ALB, TBC1D9, FADS1, CHIC2, PTX3, ERAP2, GALNT3, FDFT1, SFRP4, ETNPPL, IFIH1,
PDP1, ACTN1, SIGLEC15, CDKN1B, MLPH, INHBA, WASL, ERO1A, ARHGAP26, PTHLH, ENC1, RRAGC, AK4, RYBP, HMGCR, SERPINB2, P4HA1, RNF139, FOSL2, ELOVL6, ARG1, GPNMB, PEG3, CXCL8, BHLHE40,
FN1, NKX3-1, ATF3, TNFAIP3, STAP2, FASTKD5, SCD, NAMPT, SLC2A3, ING3, MICAL2, GSDME, FDPS, NPC2, NRGN, CD9, GLUL, MAPK6, AMACR, NSDHL, EGR1, AP1S2, LDLR, ENTPD1, MICA,
NMB, IL6R, NEU1, PHACTR1, DNAJB9, MBP, ALDOC, CRK, S100A12, SERPINB8, ST3GAL6, GNPDA1, TFAM, BHLHE41, RAB38, PLAT, BMP4, RSBN1, ESF1, UBE2E1, WT1, SDCBP, HSD11B1, NRIP1, TLK2,
FASN, CLDN8, SQLE, MTPAP, NCF2, LTF, RPP38, APOBEC3B, PEX11A, FOSL1, CTSH, CSTB, RNMT, TRIB1, RAD23B, ARMCX6, ISG20L2, VEGFA, CHRM3, TFRC, DHCR24, EIF5, DUSP4, GBE1, BMP2,
ATP6V1C1, DBI, SC5D, EFNB2, CEP350, CAPN3, INSIG1, LSS, IL13RA2, STEAP1, DDIT3, MSMO1, CST3, RAB14, ERBB4, HMGCS1, FADS2, HOMER3, ZNF91, DUSP5, HACD1, TEX10, KYNU, F2R, PTRH2,
IER3, PHLDA2, ATP6V1B2, LPXN, SPRY2, APOC1, CCL20, LIF, IDI1, LYST, NFKBIA, CXCL1, EPHA4, ADORA2B, STX3, GSPT2, ACSL3, FCN1, BCL2A1, RORA, AHSG, RNASE2, SLC19A2, KLK6, ZNF189,
SQSTM1, IRF7, LIPG, TOX3, DIAPH2, ZNF430, CTSS, RAB32, OAS1, RBM47, ATXN1, KHDC4, BBOX1, PLIN2, PTPRZ1, EBP, RDH11, EGR3, AQP9, PIP, LMO4, PANK3, NPC1, KLF6, HAL,
CXCL3, ATP2B4, VGLL4, CTSK, MAFB, CLEC11A, FEM1B, RAB20, BTG1, DUSP6, FBXO28, RELB, WAC, AHNAK, DHCR7, DUSP3, EMP3, EPS8, CDK14, HP, ENO2, CLEC5A

Down-regulated or lower (244):
ARG2, KRT6B, RASIP1, TFPI2, ASMTL, MT1M, KLHL41, LAP3, AOC1, ADA, PLXND1, AQP3, TUBB6, SYNM, NMU, CD96, ADARB1, LAMA4, AMOTL2, DMAC2L, NEFH, NXN, TPM2, EEF1A2, HSPA1A,
GSTM3, PTPRM, HSPB8, TBCB, SMAD6, PLAC8, ITIH5, SERPINB1, NNMT, ASNS, TGFBI, PCOLCE, CHAC1, P2RY14, CBS, PTPRC, ATP1A2, TSPAN13, GPX3, CHMP4A, FKBP3, CRYAB, CAPNS1, AKR1B10, TBC1D16,
CHST12, CIB2, SEL1L3, RTN2, XPOT, TNNC1, FBLN1, MDFIC, ASS1, STOM, KRT18, KCNK3, CASP2, MTA1, ANXA1, TTC28, CYFIP2, HSPA8, GRK5, OGFOD3, ALDH1A1, KRT7, PDIA4, UBE2S, PSAT1,
VWF, IMPA2, ADIPOQ, SLPI, KRT13, FOXF2, DLC1, FGFR3, SEZ6L2, SPINT2, ZSCAN18, BTBD3, ID1, C1QB, GALNT10, PLCB3, MN1, CXCL11, CAV2, LIG1, GCDH, ACTA1, CD38, ADGRG2, CXCL12,
IDO1, NPY1R, PHGDH, MYCBP, AKR1C1, SRGN, COL4A3, PCSK1, TGM2, RAI2, MYOF, ADIRF, SIK1, HSPG2, INA, GALC, NPTX2, DES, PROCR, NOTCH1, PTCH1, PAPSS1, GLT8D2, TEK, SEMA3F,
SLC7A5, NLGN4X, PPP1R16B, PERP, PSG5, AOPEP, FADS3, LPCAT1, ROBO1, MYOT, MTCL1, CHGB, POLR2I, LPCAT4, ITM2A, GNG11, CFD, HEY2, CALR, CDC20, COL3A1, TPD52L1, PPL, PSIP1, KRT16,
AKAP7, GRIA2, FSTL1, EFEMP1, CCN2, ISYNA1, SFN, DSP, HCLS1, LUM, DSE, ATP5IF1, EPS8L2, LAMB1, ME2, C1QA, TENM3, THSD7A, PLAGL1, CYBA, GJA1, TOX, FABP4, BMP6, CDKN2C,
CXCL9, HDAC1, ALOX5, ITPR3, PTGIS, TNNT1, SERPING1, FAT4, IGFBP5, STAP1, NID2, TPM1, KRT17, AKT1, TMEM131, BRD8, RECK, ANPEP, TAGLN, LTBP4, ANXA4, OLFM4, AXL, ID3, NQO2,
EIF3K, AKR1C3, CD40, BLVRA, DCN, FBLN5, PITX1, RUVBL2, AKR1B1, PLA2G2A, ABCG1, JAG2, PPP1R3C, ZBTB20, CRIM1, PYGL, HMG20B, RPS6KA2, OLFM1, EML1, RAB40B, TUBB2B, GSTP1, SELENOW, LANCL1,
KIF20A, STK39, KRT14, JCHAIN, CSTA, ACTC1, GBP1, PFKM, P3H2, ALDH2, CALCOCO2, HIP1R, HMGN3, PTTG1, NUTF2, PDGFD, FHL1, MFAP4, PCDH9
